Organism: Homo sapiens
Source: Harmonizome dataset Carcinogenome Chemical Perturbation Carcinogenicity Signatures
Set type: small molecule perturbation
Association: gene-small molecule perturbation associations by differential expression of gene following small molecule perturbation
Measurement: gene expression by L1000 assay

Increased expression (40):
- ABCB6 (ATP binding cassette subfamily B member 6 (LAN blood group))
- RPP38 (ribonuclease P/MRP subunit p38)
- UGDH (UDP-glucose 6-dehydrogenase)
- TXNRD1 (thioredoxin reductase 1)
- ABHD4 (abhydrolase domain containing 4, N-acyl phospholipase B)
- P4HA2 (prolyl 4-hydroxylase subunit alpha 2)
- ABCC5 (ATP binding cassette subfamily C member 5)
- STIMATE (STIM activating enhancer)
- NUDT9 (nudix hydrolase 9)
- INPP4B (inositol polyphosphate-4-phosphatase type II B)
- MYLK (myosin light chain kinase)
- DHRS7 (dehydrogenase/reductase 7)
- CCL2 (C-C motif chemokine ligand 2)
- NUCB2 (nucleobindin 2)
- ABHD6 (abhydrolase domain containing 6, acylglycerol lipase)
- KEAP1 (kelch like ECH associated protein 1)
- UBQLN2 (ubiquilin 2)
- MYC (MYC proto-oncogene, bHLH transcription factor)
- PPARG (peroxisome proliferator activated receptor gamma)
- EPN2 (epsin 2)
- HMOX1 (heme oxygenase 1)
- KCNK1 (potassium two pore domain channel subfamily K member 1)
- CYCS (cytochrome c, somatic)
- RPS6KA1 (ribosomal protein S6 kinase A1)
- TIPARP (TCDD inducible poly(ADP-ribose) polymerase)
- EAPP (E2F associated phosphoprotein)
- MEPCE (methylphosphate capping enzyme)
- JADE1 (jade family PHD finger 1)
- RFNG (RFNG O-fucosylpeptide 3-beta-N-acetylglucosaminyltransferase)
- SETD5 (SET domain containing 5)
- HOOK2 (hook microtubule tethering protein 2)
- GPER1 (G protein-coupled estrogen receptor 1)
- ALDH3A2 (aldehyde dehydrogenase 3 family member A2)
- CNPY3 (canopy FGF signaling regulator 3)
- CCNF (cyclin F)
- PHKA1 (phosphorylase kinase regulatory subunit alpha 1)
- RRS1 (regulator of ribosome synthesis 1)
- FLRT1 (fibronectin leucine rich transmembrane protein 1)
- BLMH (bleomycin hydrolase)
- TMED1 (transmembrane p24 trafficking protein 1)

Decreased expression (24):
PCNA, ZNF586, CDKN1B, TARBP1, RPIA, SLC7A5, GOLT1B, ST6GALNAC2, CDC20, OXA1L, CASP7, CCNB2, DNM1L, LDHD, MAPK13, RAI14, TUBB6, MAP4K4, NRIP1, CAPN1, IER3, DUSP11, DEF8, INPP1

Gene set: CRCGN009_HEPG2_24H:A09
propyl gallate 9.95 um perturbation at 24 h in HEPG2 (Carcinogenome)
